Eed VR mouse GSE19076 sample 2171
Mus musculus, Enrichr library Gene Perturbations from GEO

Study: GSE19076
Set type: genes differentially expressed after knockdown, knockout, mutation or overexpression of the named gene
Resource: http://www.ncbi.nlm.nih.gov/geo/

Up-regulated or higher (379):
1110004F10Rik, Abracl, Actn4, Aga, Akr1a1, Akr1b1, Amotl2, Ankrd1, Anxa1, Anxa2, Anxa3, Anxa4, Anxa5, Apoc1, Arl1, Arl6ip1, Arl6ip5, Arl8b, Arpc2, Arpc4, Asns, Asnsd1, Ass1, Atp5f1d, Atp5mc3,
Atp5me, Atp5mj, Atp5mk, Atp5pb, Atp6ap2, Atp6v0c, Atp6v0e, Atp6v1f, Atp6v1g1, AU015836, B2m, Bcap31, Bex1, Bex3, Bex4, Bgn, Bms1, Brk1, Bsg, Bzw1, Ca4, Cald1, Calm1, Calr, Calu,
Capns1, Ccn1, Ccn2, Ccnd2, Cct7, Cd24a, Cd9, Cdc34, Cdc50b, Cdh1, Cdk1, Chsy1, Ciao2a, Ciao2b, Ckap4, Cldn4, Cldn6, Cldn7, Clic1, Clu, Cmas, Cnbp, Cnn2, Col4a1, Col4a2,
Commd3, Copg2, Cops9, Cox17, Cox4i1, Cox6b1, Cox6c, Cox7a2, Coxfa4, Cpe, Crabp1, Crip1, Crlf1, Crlf2, Csrp1, Cst3, Cstb, Ctnna1, Ctsc, Ctsh, Ctsl, Ctsz, Cubn, Cul1, Cul4b,
Cyb5a, Cyp26a1, Dad1, Dbi, Ddah1, Degs1, Dnmt3l, Dsg2, Dsp, Dusp1, Dusp6, Dusp9, Dynlt1a, Eif2s2, Elob, Elovl5, Emg1, Emp1, Epas1, Etfa, Ezh2, F2r, F3, Fabp5, Fam3c,
Fdps, Fh1, Fhl1, Fkbp1a, Fkbp9, Fmr1nb, Gabarapl1, Gabarapl2, Gars1, Gcsh, Glrx, Glrx5, Glul, Cycs, Gm10221, GM19420, GM19558, Gm19579, Gm2897, Gm3373, GM3601, Gm4076, Gm6788, Gm7334, Gnai2,
Gnai3, Gng10, Gng12, Gpc3, Gpx1, Gpx2, Gpx3, Grsf1, Gsn, Gstm5, Gsto1, Gtf2a2, H1f0, H2bc13, H2bc4, Hebp1, Hk2, Hmgb3, Hmgcs1, Hmgn3, Hnrnpf, Hsp90b1, Hspa5, Hspb1, Idh1,
Idi1, Ier3, Igf2, Immt, Itm2b, Jagn1, Kcnk1, Kdelr2, Khdc3, Klf4, Klhl13, Krt18, Krt19, Krt8, Krtcap2, Lad1, Lama1, Lamb1, Lamc1, Lamtor5, Ldhb, Lgals1, Lgmn, Lrpap1, Lsm3,
Lsm5, M6pr, Macroh2a1, Mad2l1, Mael, Mageb16, Magohb, Malsu1, Manf, Map1lc3a, Mdh2, Mfge8, Mgp, Micos10, Mkrn1, Mlf2, Morf4l2, Mpc1, Mpzl2, Mrfap1, Mrps33, Msmo1, Msn, Mt1, Mt2,
Mtpn, Mtx2, Myadm, Myh9, Myl12a, Mymx, Ncoa4-ps, Ndfip1, Ndufa1, Ndufa12, Ndufa5, Ndufa9, Nedd8, Nherf1, Nop10, Npl, Nptn, Nxt2, Oat, Ost4, P4ha1, P4hb, Pacsin2, Pcbp1, Pcgf5,
Pcolce, Pdia3, Pdia4, Pdpn, Pepf, Phb2, Phlda1, Phldb2, Pla2g10, Plac8, Plaur, Plod2, Pmaip1, Podxl, Rbp4, Polr2k, Polr2l, Ppib, Ppic, Procr, Cap1, Prxl2a, Ptgr1, Qdpr, Rab11a,
Rab7, Rabac1, Rap1a, Rap1b, Rbbp7, Rcn1, Rhox5, Rhox6, Rnf128, Rpn1, Rps4l, Rras2, Rybp, S100a10, S100a11, S100a4, S100a6, Sat1, Selenoh, Selenow, Sem1, Serpinb6a, Serpine1, Serpinh1, Sfmbt2,
Sfr1, Sgk1, Spp1, Shisa5, Slc16a1, Slc25a20, Slc25a4, Slc2a3, Slc7a6, Smad7, Snrnp27, Snrpf, Snrpg, Snx17, Snx2, Snx6, Sox17, Sparc, Spcs1, Spink1, Spint2, Sptssa, Srgn, Srp14, Srp54a,
Srsf1, Ssr3, Stmp1, Strap, Stt3a, Stx7, Suclg1, Suclg2, Tagln, Tagln2, Tbca, Tbrg1, Tceal8, Tceal9, Me1, Tdg, Tecr, Tex19.1, Tfpi, Thbs1, Thy1, Timm13, Timp1, Tinagl1, Tjp1,
Tma7, Tmco1, Tmed2, Tmem147, Tmem14c, Tmem256, Tmem64, Tmsb10, Tmsb4x, Tomm5, Tor1aip2, Tpi1, Tpm4, Trap1a, Trappc2, Tsc22d1, Tspan3, Ttr, Tusc3, Ubc, Ube2e1, Ubqln2, Uqcr11, Uqcrh, Usp39,
Vamp8, Wfdc2, Ybx3, Zfp42

Down-regulated or lower (221):
2410006H16Rik, 4921524J17Rik, Aarsd1, Acot10, Acot9, Adh5, Ajuba, Alyref, Alyref2, Alyreffm10, Apela, Avpi1, Bacc1, Bax, Bccip, Bnip3, C1qbp, Cacybp, Carnmt1, Castor1, Ccng1, Cct4, Cdk2ap1, Cdt1, Chchd10,
Chchd2, Clk1, Csrp2, Cth, Ddit4, Ddx1, Ddx17, Dek, Dhx16, Dis3, Dkc1, Dnajc7, Dppa2, Dtymk, Ech1, Eed, Eef1b2, Eif1ad6, Eif3c, Eif4a1, Eif4a2, Enah, Eno1b, Erdr1x, Esco2,
Fam162a, Fbxo15, Fkbp3, Gab1, Gas5, Get3, Gfer, Glod4, Gm12191, Gm12508, Gm13430, Gm2710, Gm5805, Gnl3, Gpi1, Gpx4, Gsta4, H3f3a, H3f5, Hat1, Hck, Hdac1, Hikeshi, Hint1, Hmga1b,
Hmmr, Hnrnpa1, Hnrnph1, Hnrnph3, Hprt1, Hsp90aa1, Hsp90ab1, Ifitm1, Ifitm2, Ifitm3, Igfbp2, Ipo5, Iqschfp, Klf2, Kpna2, Lap3, Lefty1, LOC100044627, LOC100503721, LOC100504949, Luc7l3, Mat2b, Matr3, Mcl1, Mcts2,
Meg3, Morc1, Mrpl22, Mrpl39, Mrpl45, Msh6, Mzt1, Naca, Ndufa6, Nedd4, Neurod1, Nhp2, Nipsnap1, Nme2, Nop58, Npm1, Nr0b1, Nusap1, Paics, Parl, Pcna, Pebp1, Pgk1, Phc1, Pisd-ps1,
Pisd-ps3, Pkm, Pmm1, Pno1, Pold2, Pou5f1, Ppid, Prmt1, Prpf8, Prps1, Prpsap2, Psat1, Psmb3, Psmb6, Psmb7, Psmc5, Psmd12, Psrc1, Lars1, Rars1, Rbbp4, Rbpms, Rbpms2, Rest, Rnf138,
Rpa1, Rpl10a, Rpl11, Rpl13a, Rpl14, Rpl17, Rpl17-ps10, Rpl19, Rpl26, Rpl27, Rpl27a, Rpl28, Rpl31-ps12, Rpl34, Rpl35, Rpl36al, Rpl39l, Rpl6, Rpl9, Rps11, Rps19, Rps27a, Rps27rt, Rps29, Rps8,
Sap30, Sarnp, Sars1, Scpep1, Sdhb, Sec61g, Senp3, Set, Sf3a3, Sf3b1, Sinhcaf, Skil, Skp1, Slc7a3, Smarca5, Snhg6, Sod2, Sox2, Stmn1, Stmn2, Sub1, Sugt1, Sumo2, Sycp3, Tcp1,
Tdrd12, Top2a, Trappc2b, Trim28, Trp53inp1, Tuba1a, Twf2, Txnip, U2af1, Uba2, Ubr7, Uchl3, Uqcrc1, Vbp1, Ywhae, Zfas1, Zfp600, Zfp982, Zfp991, Zic5, Zscan4a
